Organism: Homo sapiens
Source: Enrichr library Disease Perturbations from GEO
Set type: genes differentially expressed in disease samples or models against controls
Resource: http://www.ncbi.nlm.nih.gov/geo/

Up-regulated or higher (346):
SRP9P1, MMP11, SERPINH1, PTP4A2, C1R, MAPRE1, PDIA3, RPS3, CTSD, ATP1B1, COL3A1, SERPINA3, RNASE2, TKT, CST2, HSD17B10, IRAK1, MMP12, CCNI, SNRPB, FSCN1, RPL13A, IGFBP4, PLA2G2A, SEPTIN2,
HLA-C, FLNA, FBL, S100A11, MMP1, COL4A2, KDELR2, PSMB4, HSP90AB1, EIF3CL, SLC1A5, STOM, LOC100133583, LGALS2, CST1, MGP, SLC25A6, AP2S1, SLC7A5, RPL28, GDF15, EIF1, MYH9, RPL27A, HNRNPK,
ECHS1, BSG, CXCL1, EEF1A1, PTPN12, LOC728830, DHRS2, RPL32, PSAP, PARK7, C1QBP, COL6A3, GPC1, HSPA1B, S100A10, CAPNS1, HMGA1, ATP5F1C, RPL37A, EIF4A1, A2M, CD81, MSLN, PEA15, COL1A2,
SPARC, APLP2, PRCP, PSMB2, CTDSP2, RPS29, ATP1B3, IFITM1, TPT1, IL32, RPL13, RPS11, CSE1L, MSN, GPX1, PSME1, COX6C, LAD1, YWHAQ, RAB31, APOA2, ARPC2, RPL11, ASS1, RPLP2,
MRPS12, AGT, MIF-AS1, IDO1, PDIA6, TMSB10, APOE, JUNB, PI3, PTMA, MMP7, EEF1D, NUCLEOLIN, RPL18A, RPL35, RPSAP26, CFL1, LOC100133842, GATM, HSPA5, DDR1, PARP1, CSNK2B, ANP32B, RACK1,
CTSA, TAGLN, CNN2, CLIC1, SNRPE, KRT7, EEF2, TUBB, ENO1, IMPDH2, HMGN1, IGKC, ANXA2, TFF3, RPS17, RPS2, CD24, FGFR4, RPL12, TPSB2, NONO, WFDC2, HSPG2, MMP3, SMS,
ZYX, LOC100130308, RAD21, CXCL2, SOD1, RPL23AP82, APOD, NACA, KRT18, GRN, RPS27AP16, LY6E, CCT3, LCN2, MORF4L2, DDX39B, RPS27, CTSH, NBL1, EEF1G, MDK, CTNNB1, PSMB3, IER3, ACTN1,
ACTB, C3, C2, TXN, HBA1, PRDX1, RPL24, HSPD1, GAPDH, FABP5P9, TSPAN3, CCT5, CD74, PDZK1IP1, ATP2A2, SLPI, ATP5MC2, PFN1, ALDOA, CXCL8, ITGB1, RPS3A, CCT6A, ISG15, CEACAM6,
RPL19, LTBR, RPL21P46, RNPS1, CYBA, CD9, PON2, ACTA2, UBE2C, LAMP1, SRGN, COL4A1, CPNE1, RPL41, PRSS3, RPL23, NPC2, RPL7, LAGE3, CD63, FKBP4, ANXA4, G0S2, EIF3F, ARHGDIB,
LOC100133662, ACAA2, TRIM28, SERPINA1, CXCR4, RPS10, FN1, RPL18, PPIA, HLA-DPB1, KRT17, RPL35A, SORD, RPS26P8, HSP90AA1, NPM1, STIP1, TIMP3, H2AX, NOMO2, S100A4, RPS5, SSR2, RPL17, C1S,
FTH1, COL18A1, GSTP1, IGHG4, IFI30, SQSTM1, PSMD11, BST2, CD46, SAA2, KRT6A, TUBA1A, RAB13, RPN1, B2M, PTCRA, RPS15A, HMGB1, RPS19, CALM2, EEF1B2, HLA-A, RPL29P11, RPS16, BCAP31,
MMP9, HNRNPA2B1, HSPE1, RPN2, TAP1, H2AC18, UQCRH, YWHAB, TGFBI, PPIB, RPL31, APOC1, IFITM3, RPL39, PYGB, MT1H, SPP1, GPC3, HTRA1, IFI6, RPL9, GLO1, SEM1, PCBP1, YBX1,
RPL38, ATP6AP1, CTSK, MYL9, ELOC, CCT4, ACTG1, DDB1, EPCAM, PGK1, RPS7, GPNMB, PKM, GNAI2, RPLP1, EFNA1, LSR, LUM, LGALS1, HYOU1, MFGE8, ARSL, TMEM97, S100A2, CD151,
COL1A1, EIF3E, SPINT2, HNRNPA1, FCGR3B, SERPING1, GATAD1, LOC100133951, TNFSF10, XRCC6, FTL, CYP27A1, GPX4, PON3, PABPC1, HSPB1, RPL8, ARPC1B, PLAU, RPS21, SDC4

Down-regulated or lower (254):
AADAC, AAMP, ABLIM1, ACADVL, ACO2, ACTG2, ADA, ADH1C, ADIRF, ADRA2B, AHNAK, AKR1A1, AKR1C1, AKR1C3, ALDH1A1, ALDH2, ALDH3A1, ANG, ANPEP, ARF3, ARFIP2, ATF4, ATP2A3, ATP4A, ATP4B,
ATP5F1A, ATP5F1B, ATP5MC1, ATP5MC3, BECN1, BLVRB, C7, CA2, CA9, CAP1, CAPN2, CASC3, CBLIF, CBR1, CD53, CD79A, CDH15, CES2, CFAP410, CFD, CHGA, CHKB, CIRBP, CKB, CLCNKA,
CLCNKB, CLU, COX4I1, COX5B, COX6A1, COX7A2, COX7C, COX8A, CPA2, CRIP1, CST3, CSTA, CTNND1, CTSE, CYB5A, CYP2C18, CYP3A43, DDX17, DEFA5, DEFB4A, DGKA, DGKD, DNM2, DYNLT1, EIF4A2,
EIF4H, ERBB2, EZR, F13A1, FABP1, FAM30A, FBP1, FCGBP, FHL1, FHL2, FKBP1B, FOLR1, FOSB, FUCA1, FXYD3, GALE, GAST, GLUL, GNAT1, GP9, GPD1L, GPX2, GPX3, GRK6, GSN,
GSTA1, GTF3C1, GUK1, GUSBP11, H1-10, HBEGF, HDC, HERPUD1, HLA-DRA, HMGCS2, HPGD, HSD17B2, ID1, ID3, IFI27, IGFBP2, IGHA1, IGHM, IGLV1-44, IL1R2, IL23A, IMPDH1, IRF9, ISG20, ITPK1,
ITPKA, ITPR3, JCHAIN, JOSD1, JUND, KLF4, KRT19, KRT20, LASP1, LDLR, LGALS3, LGALS4, LGALS9, LGMN, LIPF, LOC100132540, LOC649970, LOC732447, LPIN2, LTC4S, LTF, LYZ, MAL, MANF, MAP2K2,
MAPKAPK2, MDH1, MED24, MGST1, MPRIP, MSMB, MST1R, MT1G, MT1M, MT1X, MT2A, MUC5AC, MX1, MYL11, MYOC, NCSTN, NDRG1, NDUFV2, NEDD8, NPIPB3, NQO1, OAZ1, ODC1, PABPC4, PARP4,
PDHB, PDIA2, PDIA5, PDXDC1, PFKFB4, PGA3, PGAM1, PGC, PIM2, PLCB2, PLPP3, PNP, POSTN, POU2AF1, PRKAR1A, PRKCD, PRSS8, PSMB10, PTGR1, PTK6, PTPRH, PUM2, QSOX1, RASSF7, REG1A,
REG3A, RER1, RHOD, RNASE1, RNASE4, RNF10, RNF5, RPL3, RPL34, RPL36AL, RPL4, RPL7A, RPLP0, RPS14, RPS24, RPS27A, RPS6, RRAS, S100A7, S100P, SCNN1A, SEC61B, SELENBP1, SEMA4D, SLC9A1,
SNURF, SPINK1, SSR4, SST, STAB1, STARD3, SULT1C2, TAGLN2, TAX1BP3, TCN1, TFF1, TFF2, TLN2, TMEM94, TMSB4X, TSPAN8, TSPO, TST, TTC1, TXNIP, UBA7, UGCG, UPK2, USP11, VDAC2,
XBP1, XPC, YWHAZ, ZNF592

Gene list: Cancer of the Stomach C0024623 human GSE2685 sample 361
Study: GSE2685
